# AD-59-IN33_0.01uM

Organism: Homo sapiens
Source: Harmonizome dataset NIBR DRUG-seq U2OS MoA Box Gene Expression Profiles
Set type: drug perturbation
Association: gene-drug perturbation associations by differential expression of gene following drug perturbation
Measurement: gene expression by RNA-seq

Dose=0.01uM, 1-[1-(4-fluorophenyl)-2,5-dimethyl-1H-pyrrol-3-yl]-2-(pyrrolidin-1-yl)ethan-1-one, Ubiquitin C-terminal Hydrolase 14 (USP14) Inhibitors targeting USP14 (Novartis, 675434)

Increased expression (3):
GBP5 SPRR2A RPS16

Decreased expression (65):
PFKL, GET3, GRIPAP1, SSBP4, YBX1, SLC66A2, DCPS, EGFL7, STUB1, SRSF9, MRPL43, MSRB3, GPR162, PHF1, DPM2, KPNA6, WBP1, HIRA, SLC25A11, LRRC41, PAAF1, ANTKMT, CARHSP1, WDR62, MAFA,
SYNGR2, MXD3, CENPX, RPL13A, ETF1, DOLPP1, LMF2, LSM4, DNLZ, TARDBP, PI4KB, MAGED1, UNC45A, NDUFB11, PKIG, FAM174C, SYNJ2BP-COX16, MYDGF, TPD52L2, RPSA, LTAP1, SELENOM, CCDC167, PPP1CA, ETV4,
BAD, ALKBH7, P4HTM, GPX4, MRPL54, DGCR6L, DHRS11, CUTA, EXTL3, HMGCL, VRK3, ERH, TLNRD1, TPI1, SYCE1L

Link: https://pubchem.ncbi.nlm.nih.gov/compound/675434
